Gene list: ADAMTS1
Organism: Homo sapiens
Source: Harmonizome dataset CM4AI KOLF21J CRISPRi Gene Perturbation Atlas
Set type: gene perturbation
Association: gene-gene perturbation associations by differential expression of gene A following perturbation of gene B
Measurement: gene expression by RNA-seq
ADAM metallopeptidase with thrombospondin type 1 motif, 1. This gene encodes a member of the ADAMTS (a disintegrin and metalloproteinase with thrombospondin motif) protein family. Members of the family share several distinct protein modules, including a propeptide region, a metalloproteinase domain, a disintegrin-like domain, and a thrombospondin type 1 (TS) motif. Individual members of this family differ in the number of C-terminal TS motifs, and some have unique C-terminal domains. The protein encoded by this gene contains two disintegrin loops and three C-terminal TS motifs and has anti-angiogenic activity. The expression of this gene may be associated with various inflammatory processes as well as development of cancer cachexia. This gene is likely to be necessary for normal growth, fertility, and organ morphology and function. [provided by RefSeq, Jul 2008] (NCBI Entrez Gene Database, 9510)

Increased expression (227):
GALNTL5, CSDC2, CFAP119, PTK6, INSM1, IRAG2, RPL32, C5AR2, GPR75, ZFP92, SAG, SERPINE1, OR2B6, TEX38, LGALS14, C22orf42, LMX1B, GAGE10, CNGB1, IRX4, DRC7, GABRD, EFCAB12, DNAAF19, EGFLAM,
TM4SF1, PKP1, DRICH1, DCAF4L1, UGT1A8, CD160, TRIM15, EQTN, PTX3, CD19, TNFRSF6B, SPAM1, ZBTB42, SULT6B1, REM1, C2orf78, AIPL1, TNFSF9, SERTM1, KRTAP5-9, CCDC83, LRRIQ4, NCF1, NRAP, AADACL3,
LRRC55, PTH2, GDNF, FABP5, TRPV5, CCT6A, PCDHGA12, IL4I1, LOC124905976, GBP6, RAG2, MCHR2, ROPN1B, CXCL13, STMN4, IQCF1, SLC25A2, GUCY1A1, IHO1, SPMIP9, OR5BS1, PNMA6F, EXOC1L, KIF1C-AS1, PRRT1B,
SERTM2, POU2AF2, DOK7, OR52E5, C15orf62, C5orf58, RAB41, ACOT1, LOC390937, FRMD7, ZNF98, GUCA1C, OVGP1, MAL, CKB, RNF183, PCDHGC5, ZAR1L, TCF23, PIWIL3, LYLDT1, SLC9A2, OR11A1, MS4A6E, AMIGO3,
CCDC152, CARD6, MAEL, POU3F3, PPEF2, FUT3, HKDC1, FGF10, PAGE4, CD8B, CLEC4D, TICAM1, ARGFX, SNX31, SPINK9, RTBDN, KCNK9, NGB, LRRC36, GBA3, ERICH4, ADGRA1, CHRFAM7A, HSF5, ZMYND10,
THTPA, CLRN2, PDCD1, C5orf15, RNF148, CRHR1, MUC13, GOLGA8T, OTOP3, HEPN1, PADI4, PRTN3, SEL1L2, QRFP, IGIP, NLRP6, GPR150, RIPK3, CNR2, ACADL, RGPD5, SPHKAP, C10orf90, LRRK2, FBXO47,
CNTD1, PRR35, CPA1, TMEM156, DMRT1, GDPD3, TGM1, PPIA, ALLC, HSD17B2, ENO1, HSDL1, GPRC6A, SPOCD1, LIMS2, TWIST2, TMEM204, TEKT3, OTP, YKT6, ZKSCAN3, N4BP2, MED14, LYPLA1, NAP1L1,
LTV1, KHK, ERLIN1, CASZ1, PSMA7, TPRN, UBE2F, NOP10, RBMX2, MEDAG, CXCL14, ZNF260, DRP2, HINT3, RPL7A, PLIN4, TMEM215, PTH1R, MTTP, TEX22, RTN4RL1, DUSP10, TUBA1A, SUPT16H, ERBB3,
FKBP6, MED23, RPLP0, IDH3G, RESF1, RTN4R, GRIP2, CCT2, RPS11, PTTG1IP, SAP18, VAMP8, SPIN3, GPR39, ODAD4, COX19, EVA1B, MPI, TUB, SMARCB1, ECSIT, PRDX6, EBLN2, SYNJ2BP, BEX3,
UBXN4, CARF

Decreased expression (104):
ADAMTS1 FLNC IRX3 CD247 LIN9 NBPF20 GNA15 GPR22 SSTR5 HES4 PCDHB4 ZSCAN22 MBOAT4 COL11A2 ACSM1 WFDC10B HMX2 ZC2HC1B ICAM5 SEC23A CFP PDZD9 GSDMA RPS21-DT GCNT7
AVPR1B POM121L2 ANO3 ABCA9 CNTFR ADGRD1 VSTM5 TNS1-AS1 FPR3 GGT1 CTSF BTBD17 HCN3 C1orf56 CEP95 GCN1 ARHGEF10 ATP2B4 C2CD4C KIRREL2 OCA2 NPC1 RIPOR2 ACSL1 MCMBP
G3BP1 INVS ZDHHC11B STOML1 ASB2 FES AP1G2 PBK PARVB LDHD EPN3 ZNF883 GRINA PLEKHA5 ELL2 SYDE1 SIPA1L1 PRKAR1B CDHR3 PLCXD1 MYCBPAP SIRT3 DNAJB14 PBRM1 EFNA3
ABCC10 NCOA2 SH3GLB2 CRK SNTG2 PPP4R1 SDK2 P3H3 WSB1 SLC25A30 CCDC122 MOB1A OXNAD1 MTMR10 CCDC69 EHD3 MPDU1 PWWP2A SPICE1 BBS9 LRCH3 FH COL9A1 GALNT13 EIF2AK3
KCNK10 RPGRIP1 DYNLT3 PDZD8
